Gene set: CPC006 HT29 24H-trifluoperazine dihydrochloride-10.0
Species: Homo sapiens
Database: Enrichr library LINCS L1000 Chem Pert
Set type: genes differentially expressed after treatment with a drug or compound
Resource: https://clue.io/

Up-regulated or higher (146):
- AASS (aminoadipate-semialdehyde synthase)
- ABI2 (abl interactor 2)
- ACTL7A (actin like 7A)
- ACTR1A (actin related protein 1A)
- ADA (adenosine deaminase)
- ADCY9 (adenylate cyclase 9)
- ADH5 (alcohol dehydrogenase 5 (class III), chi polypeptide)
- AKR1C2 (aldo-keto reductase family 1 member C2)
- AKR1C3 (aldo-keto reductase family 1 member C3)
- ALG8 (ALG8 alpha-1,3-glucosyltransferase)
- AMHR2 (anti-Mullerian hormone receptor type 2)
- ANGPT2 (angiopoietin 2)
- ANKRD12 (ankyrin repeat domain 12)
- ARHGEF3 (Rho guanine nucleotide exchange factor 3)
- ARID5B (AT-rich interaction domain 5B)
- ASRGL1 (asparaginase and isoaspartyl peptidase 1)
- ATRAID (all-trans retinoic acid induced differentiation factor)
- BRD3OS (BRD3 opposite strand)
- BTF3P11 (basic transcription factor 3 pseudogene 11)
- C2CD5 (C2 calcium dependent domain containing 5)
- C5 (complement C5)
- CACNA1D (calcium voltage-gated channel subunit alpha1 D)
- CACYBP (calcyclin binding protein)
- CAPN10 (calpain 10)
- CAPN6 (calpain 6)
- CASKIN2 (CASK interacting protein 2)
- CASP6 (caspase 6)
- CAV2 (caveolin 2)
- CBLL1 (Cbl proto-oncogene like 1)
- CCDC144A (coiled-coil domain containing 144A)
- CCL25 (C-C motif chemokine ligand 25)
- CD81 (CD81 molecule)
- CDC45 (cell division cycle 45)
- CDH3 (cadherin 3)
- CDV3 (CDV3 homolog)
- CEP76 (centrosomal protein 76)
- CHRM3 (cholinergic receptor muscarinic 3)
- CLN3 (CLN3 lysosomal/endosomal transmembrane protein, battenin)
- COPS8 (COP9 signalosome subunit 8)
- CPD (carboxypeptidase D)
- CRBN (cereblon)
- CRTAP (cartilage associated protein)
- CRY2 (cryptochrome circadian regulator 2)
- CSF2RA (colony stimulating factor 2 receptor subunit alpha)
- CYP1A2 (cytochrome P450 family 1 subfamily A member 2)
- DCAF10 (DDB1 and CUL4 associated factor 10)
- DERA (deoxyribose-phosphate aldolase)
- DIO3 (iodothyronine deiodinase 3)
- DNMT3L (DNA methyltransferase 3 like)
- DPT (dermatopontin)
- DSG2 (desmoglein 2)
- DSP (desmoplakin)
- DUSP22 (dual specificity phosphatase 22)
- DUSP7 (dual specificity phosphatase 7)
- DYNC1LI2 (dynein cytoplasmic 1 light intermediate chain 2)
- EDEM3 (ER degradation enhancing alpha-mannosidase like protein 3)
- ELK4 (ETS transcription factor ELK4)
- EP300 (EP300 lysine acetyltransferase)
- EPN2 (epsin 2)
- ETV2 (ETS variant transcription factor 2)
- EXD3 (exonuclease 3'-5' domain containing 3)
- FAM53C (family with sequence similarity 53 member C)
- FBLN1 (fibulin 1)
- FOXI1 (forkhead box I1)
- FOXM1 (forkhead box M1)
- FRMPD1 (FERM and PDZ domain containing 1)
- FUBP1 (far upstream element binding protein 1)
- GDI2 (GDP dissociation inhibitor 2)
- GHR (growth hormone receptor)
- GMFB (glia maturation factor beta)
- GTF2H2B (general transcription factor IIH subunit 2B (pseudogene))
- GTF3C1 (general transcription factor IIIC subunit 1)
- H3C3 (H3 clustered histone 3)
- HERC5 (HECT and RLD domain containing E3 ubiquitin protein ligase 5)
- HNRNPH2 (heterogeneous nuclear ribonucleoprotein H2)
- IDUA (alpha-L-iduronidase)
- IFT122 (intraflagellar transport 122)
- IFT81 (intraflagellar transport 81)
- INVS (inversin)
- ITGA4 (integrin subunit alpha 4)
- ITGB5 (integrin subunit beta 5)
- ITGB6 (integrin subunit beta 6)
- ITSN2 (intersectin 2)
- JPT2 (Jupiter microtubule associated homolog 2)
- JUN (Jun proto-oncogene, AP-1 transcription factor subunit)
- KCNJ5 (potassium inwardly rectifying channel subfamily J member 5)
- L1CAM (L1 cell adhesion molecule)
- LMO4 (LIM domain only 4)
- MAGOHB (mago homolog B, exon junction complex subunit)
- MEAK7 (MTOR associated protein MEAK7)
- MOG (myelin oligodendrocyte glycoprotein)
- NOTCH1 (notch receptor 1)
- NPHP4 (nephrocystin 4)
- NQO2 (N-ribosyldihydronicotinamide:quinone dehydrogenase 2)
- P2RY13 (purinergic receptor P2Y13)
- PKP3 (plakophilin 3)
- PLCE1 (phospholipase C epsilon 1)
- PLS1 (plastin 1)
- PLSCR2 (phospholipid scramblase 2)
- PLSCR4 (phospholipid scramblase 4)
- PLXDC1 (plexin domain containing 1)
- PLXNB1 (plexin B1)
- PODXL (podocalyxin like)
- POLD4 (DNA polymerase delta 4, accessory subunit)
- PPFIBP2 (PPFIB scaffold protein 2)
- PPIA (peptidylprolyl isomerase A)
- PPP1R14B (protein phosphatase 1 regulatory inhibitor subunit 14B)
- PROS1 (protein S)
- PRX (periaxin)
- PTGDR (prostaglandin D2 receptor)
- RELB (RELB proto-oncogene, NF-kB subunit)
- RFPL2 (ret finger protein like 2)
- RFX1 (regulatory factor X1)
- RIMS2 (regulating synaptic membrane exocytosis 2)
- RNF34 (ring finger protein 34)
- RPA1 (replication protein A1)
- RPL18 (ribosomal protein L18)
- RPL31 (ribosomal protein L31)
- RPS6KA1 (ribosomal protein S6 kinase A1)
- RREB1 (ras responsive element binding protein 1)
- SDHAF3 (succinate dehydrogenase complex assembly factor 3)
- SLC22A1 (solute carrier family 22 member 1)
- SLC29A1 (solute carrier family 29 member 1 (Augustine blood group))
- SLC30A10 (solute carrier family 30 member 10)
- SLC38A6 (solute carrier family 38 member 6)
- SLC38A7 (solute carrier family 38 member 7)
- SLC3A2 (solute carrier family 3 member 2)
- SMC1A (structural maintenance of chromosomes 1A)
- SNCA (synuclein alpha)
- SOD2 (superoxide dismutase 2)
- SPAG7 (sperm associated antigen 7)
- SPATA6 (spermatogenesis associated 6)
- SPINK2 (serine peptidase inhibitor Kazal type 2)
- SPPL2B (signal peptide peptidase like 2B)
- SQLE (squalene epoxidase)
- SRC (SRC proto-oncogene, non-receptor tyrosine kinase)
- SRGN (serglycin)
- STX1A (syntaxin 1A)
- TAX1BP1 (Tax1 binding protein 1)
- TBC1D1 (TBC1 domain family member 1)
- TCP11L1 (t-complex 11 like 1)
- TJAP1 (tight junction associated protein 1)
- TRAPPC3 (trafficking protein particle complex subunit 3)
- ULK2 (unc-51 like autophagy activating kinase 2)
- UTP25 (UTP25 small subunit processome component)
- VEGFA (vascular endothelial growth factor A)

Down-regulated or lower (70):
- ALAD (aminolevulinate dehydratase)
- EED (embryonic ectoderm development)
- ZNF83 (zinc finger protein 83)
- ARL1 (ARF like GTPase 1)
- DAXX (death domain associated protein)
- CDKL5 (cyclin dependent kinase like 5)
- DR1 (down-regulator of transcription 1)
- TNIP1 (TNFAIP3 interacting protein 1)
- CDH18 (cadherin 18)
- GP2 (glycoprotein 2)
- PTPN21 (protein tyrosine phosphatase non-receptor type 21)
- ARHGAP25 (Rho GTPase activating protein 25)
- ARMCX6 (armadillo repeat containing X-linked 6)
- DYRK1B (dual specificity tyrosine phosphorylation regulated kinase 1B)
- GIP (gastric inhibitory polypeptide)
- HAMP (hepcidin antimicrobial peptide)
- SACK1E (scaffolding CK1 anchoring protein E)
- KIF5C (kinesin family member 5C)
- PTPRC (protein tyrosine phosphatase receptor type C)
- DUSP3 (dual specificity phosphatase 3)
- BTD (biotinidase)
- RPN1 (ribophorin I)
- B4GALT7 (beta-1,4-galactosyltransferase 7)
- GFI1B (growth factor independent 1B transcriptional repressor)
- GUCY1A2 (guanylate cyclase 1 soluble subunit alpha 2)
- TGFBR2 (transforming growth factor beta receptor 2)
- CHD9 (chromodomain helicase DNA binding protein 9)
- SINHCAF (SIN3-HDAC complex associated factor)
- KIF14 (kinesin family member 14)
- NTRK2 (neurotrophic receptor tyrosine kinase 2)
- GNPDA1 (glucosamine-6-phosphate deaminase 1)
- LAGE3 (L antigen family member 3)
- C1orf21 (chromosome 1 open reading frame 21)
- ABCD1 (ATP binding cassette subfamily D member 1)
- PIP4K2B (phosphatidylinositol-5-phosphate 4-kinase type 2 beta)
- SMC4 (structural maintenance of chromosomes 4)
- ZNF821 (zinc finger protein 821)
- BID (BH3 interacting domain death agonist)
- FERMT2 (FERM domain containing kindlin 2)
- ADAM3A (ADAM metallopeptidase domain 3A (pseudogene))
- ZNF862 (zinc finger protein 862)
- SLC37A4 (solute carrier family 37 member 4)
- STAT5B (signal transducer and activator of transcription 5B)
- ASB1 (ankyrin repeat and SOCS box containing 1)
- ANXA2 (annexin A2)
- ATXN7L1 (ataxin 7 like 1)
- GABPB1 (GA binding protein transcription factor subunit beta 1)
- ATP6V1D (ATPase H+ transporting V1 subunit D)
- CD86 (CD86 molecule)
- CD47 (CD47 molecule)
- GMIP (GEM interacting protein)
- BDH2 (3-hydroxybutyrate dehydrogenase 2)
- ANKLE2 (ankyrin repeat and LEM domain containing 2)
- ACRV1 (acrosomal vesicle protein 1)
- GPX7 (glutathione peroxidase 7)
- ADRB2 (adrenoceptor beta 2)
- AMH (anti-Mullerian hormone)
- ADGRB3 (adhesion G protein-coupled receptor B3)
- JMJD6 (jumonji domain containing 6, arginine demethylase and lysine hydroxylase)
- ANXA3 (annexin A3)
- ESRRA (estrogen related receptor alpha)
- ADCY2 (adenylate cyclase 2)
- DRAM1 (DNA damage regulated autophagy modulator 1)
- ADCY1 (adenylate cyclase 1)
- TXNL4B (thioredoxin like 4B)
- FKBP4 (FKBP prolyl isomerase 4)
- CHI3L1 (chitinase 3 like 1)
- BEND5 (BEN domain containing 5)
- ELF5 (E74 like ETS transcription factor 5)
- ARIH2 (ariadne RBR E3 ubiquitin protein ligase 2)
